CRCGN016_MCF10A.WT.HP_24H:G09
Homo sapiens, Harmonizome dataset Carcinogenome Chemical Perturbation Carcinogenicity Signatures

4,4'-methylene-bis(2-chloro?aniline) 10.88 um perturbation at 24 h in MCF10A.WT.HP (Carcinogenome)

Set type: small molecule perturbation
Association: gene-small molecule perturbation associations by differential expression of gene following small molecule perturbation
Measurement: gene expression by L1000 assay

Increased expression (15):
- CXCL2 (C-X-C motif chemokine ligand 2)
- SLC1A4 (solute carrier family 1 member 4)
- SPAG4 (sperm associated antigen 4)
- AGR2 (anterior gradient 2, protein disulphide isomerase family member)
- STAP2 (signal transducing adaptor family member 2)
- DENND2D (DENN domain containing 2D)
- WDR7 (WD repeat domain 7)
- C2CD2 (C2 calcium dependent domain containing 2)
- CNPY3 (canopy FGF signaling regulator 3)
- MAPKAPK5 (MAPK activated protein kinase 5)
- IGHMBP2 (immunoglobulin mu DNA binding protein 2)
- RPN1 (ribophorin I)
- WFS1 (wolframin ER transmembrane glycoprotein)
- DYRK3 (dual specificity tyrosine phosphorylation regulated kinase 3)
- IKBKB (inhibitor of nuclear factor kappa B kinase subunit beta)

Decreased expression (14):
ACOT9, PUF60, ENOPH1, RALA, TM9SF3, CHMP4B, KIF20A, BASP1, TLCD3A, PIK3C2B, MICU1, DNAJB6, TENT4A, SERTAD3
